Gene set: BRD-K12184916_NVP-BEZ235_MCF10A_3_h_1.11_um
Species: Homo sapiens
Database: Harmonizome dataset LINCS L1000 CMAP Signatures of Differentially Expressed Genes for Small Molecules
Set type: small molecule perturbation
Association: gene-small molecule associations by differential expression of gene following small molecule perturbation
Measurement: gene expression by L1000 assay

Increased expression (57):
INPP4B, DST, LPL, ASS1, GADD45A, BNIP3L, TFPI, CITED2, ATF3, CCNG2, TFPI2, HMOX1, H2BC8, SLC35F2, HLA-DPB1, KIF14, PLCB4, IGFBP5, BTG1, RBPMS, CDKN1B, KLF6, RARRES1, DEPP1, KLF2,
HBP1, FOXO1, CYTH1, PTK2, IL15, GADD45B, GPX3, UCHL1, SOX4, ARID5B, TCIM, CHI3L1, PPL, NR3C1, SKAP2, GABARAPL1, TXNIP, PIK3IP1, MME, SYNE2, CENPE, CBLB, YPEL5, KLHL21, STX1A,
STOM, PNRC1, GATA3, TSC22D3, FZD7, RGS2, PTPN13

Decreased expression (51):
HSPA14, MEIS1, ACSL5, JUN, KRT18, LPXN, RRS1, NUP62, LTF, HPGD, RGS4, MICAL2, SCG5, FEN1, SLC7A1, CD83, PPIF, GLIPR1, JMJD6, CCND1, DHRS2, SGK1, SQLE, LYN, BAG2,
SCGB2A1, TLR4, BCAT1, 1060P11.3, PODXL, EMX2, NAV3, MAT2A, PPP2R1B, EREG, MXRA7, CDC25A, RAD51C, SUB1, IL1B, HSPA1A, FOSL1, RPIA, EXOSC4, LOC100505650, FASTKD5, FLRT2, PEG3, SERPINB2, FKBP11,
PPP1R3C
